Organism: Homo sapiens
Source: Enrichr library LINCS L1000 Chem Pert Consensus Sigs
Set type: genes differentially expressed after treatment with a drug or compound
Resource: https://maayanlab.cloud/sigcom-lincs/#/Download

Up-regulated or higher (243):
ABHD6, ACP6, ACSL5, ADAT1, ADGRG2, ADH5, ADI1, ADIRF, AIF1, AK4, AKAP7, AKR1B10, ALDH3B2, ALG5, ANXA1, AOC1, APOBEC3G, APOC1, APOC2, AQP3, ARHGAP15, ARHGDIB, ARHGEF3, ARHGEF6, ARMCX6,
ATF3, ATP5MC2, ATP5MG, ATP5PD, BEX3, BEX4, BLNK, CAMK2N1, CBR3, CCK, CCNF, CD300A, CD48, CD52, CD69, CD99, CEACAM6, CHRM3, CKLF, CLDN10, CLEC11A, CLEC2B, COBLL1, COLEC11, COX7B,
CPVL, CRIP1, CRK, CRYL1, CSTA, CXADR, CXCL8, CYP4B1, DBI, DCK, DDX21, DDX3Y, DEFB1, EAF2, EBP, ECHDC2, EGLN3, EIF1AY, ELF1, EMX2, ESRP1, EVI2A, F13A1, F2RL1, FABP7,
FAM107A, FAM162A, FAR2, FCGBP, FJX1, FMO5, FST, FXYD3, GALNT12, GALNT6, GATM, GGCT, GLDC, GMFG, GNA15, GPX1, GSTO1, GTPBP8, HBB, HDAC9, HERPUD1, HEXB, HLA-DOB, HLF, HMGCS1,
HMGCS2, HOPX, HOXB6, HOXB7, HOXC6, HPGD, HS3ST1, ICAM2, ID1, IFI27, IFI44, IFITM1, IGFBP2, IQGAP2, ITM2A, JCHAIN, JPT1, KCNJ16, KDM5D, KRT10, KRT13, KRT5, KRT6A, LAPTM5, LGALS1,
LMO3, LMO4, LST1, LY6D, LY75, LY96, LYN, LYZ, MAL, MAP2K6, MAPKAPK5, MEF2C, MMP7, MPZL2, MRPL57, MRPL58, NANOG, NDRG2, NDUFB5, NDUFB8, NDUFS4, NLRP2, NMI, NR2F2, NRN1,
NSA2, NTRK2, NUP85, OAS2, OAS3, OLFM1, PCCB, PDGFA, PFDN5, PGAM1, PI3, PLA1A, PLGRKT, PLTP, POLE2, PPIH, PRIM1, PRKACB, PRKCB, PRKCQ, PRPF4, QPRT, RCN1, RESF1, RFC5,
RGCC, RNASE1, RNASE6, RNASET2, RNF125, RPIA, RPL35, RPL36, RPL36AL, RPS26, RPS4Y1, RRS1, RSL24D1, RWDD1, S100A2, S100A8, S100A9, SCD, SCD5, SEL1L3, SELENOP, SELL, SEPHS2, SET, SGK1,
SLC15A2, SLC17A7, SLC27A2, SLC37A4, SLC7A8, SMAGP, SNRPD2, SNRPG, SNX10, SPINK2, SPINK5, SPP1, SPRR1B, SPRR3, SRSF7, SSBP2, STEAP1, STOM, STX8, SV2A, SYT1, TACSTD2, TCEAL1, TCEAL9, TEX30,
TGFBR2, TIMM8B, TIMM9, TMED3, TMEM126B, TMEM87A, TMEM9B, TMT1A, TNFSF13, TUBB2A, TYRP1, UBE2E1, UGT2B28, UQCRH, USP9Y, UXT, VSIG4, VWA5A

Down-regulated or lower (246):
IL6, DIPK1A, SLC25A14, APBB2, DDX3X, CFB, FNBP1L, INHBA, SORBS1, LPL, GLS, G0S2, MAP4K5, MMP3, POLR2I, EML1, FBXO2, KCTD3, IRS1, VLDLR, LPAR2, CHIC2, COL11A1, BGN, CLGN,
SOX9, ACSL1, RBP4, BCAR3, MAD1L1, WDR19, PLAT, DST, FABP4, LGR5, WNT5B, RAI14, TTC39A, LOXL2, ELOVL5, TNNT1, PDE10A, HSPA9, HNRNPH2, AKR1C2, PFKM, LUM, CHST15, EPB41L3, MPDZ,
TAC1, NDRG4, RGS4, STUB1, UBR4, ITGB1, EIF3B, PAFAH1B1, EIF4G3, VDR, CD44, ACADVL, GULP1, S100A12, PRTN3, GATA6, CNPY3, TLR4, THBS4, IFRD2, AHNAK2, VEGFA, TNIP1, TIAM1, SLC25A1,
SFRP4, NAPA, COL9A2, ADCY9, AMIGO2, RND3, PLXND1, AZU1, TCF7L1, IKZF1, TGIF1, SEMA3C, LDOC1, PLXNB2, MN1, GPER1, LIMCH1, LRRC15, LAP3, PROM1, THBS1, VCAN, SOX11, FAP, CILP,
TSC2, ARHGEF4, SLC4A2, PDLIM3, CDC20, G6PD, CCDC86, DIP2C, AKAP9, GREM1, RUNX1T1, KLHDC10, ENPP2, MLPH, TCEA2, UBR2, WNK1, ANXA3, NADK, ADO, CDA, MINPP1, FADS3, DLC1, ADIPOR2,
SMC1A, FOXO1, ELANE, STK38, TLE4, TRIO, P3H1, KLF11, KANK1, RTN1, RHOBTB1, TXNRD1, TM7SF2, INSM1, MYOF, EVI5, SMAD7, CRISP3, PEG10, RCAN1, MET, GNB2, ACKR3, PSIP1, EFHD1,
CEBPD, TENM3, DNAAF1, YWHAQ, LYPD1, GFRA1, ACO2, IARS2, RET, AZGP1, TES, EPHB2, CTSZ, PTGIS, IL7R, YIPF3, ADIPOQ, SIX2, DKK3, CYP1B1, CRLF1, DVL1, SOAT1, DIXDC1, CRISPLD2,
CAP2, POSTN, ADGRA3, MYRF, PCK1, HBP1, IGFBP3, RTN2, NXN, TYMP, SLC19A2, SUPV3L1, BICC1, SMURF1, GSTM3, PIM1, TRPA1, EXT1, YME1L1, SLC39A14, FAM168B, STC1, PXDN, TACC2, ANGPTL4,
TFF1, HSPG2, ABL1, SLC39A6, SFRP1, PLK2, ERBB3, SULF1, SECISBP2L, COMP, PDGFC, SLC75A1, SMTN, PTGES, NOTCH2, ATP6V0D1, AGRN, S100A11, SV2C, LRRC8D, PIEZO2, PLIN1, BASP1, SUGP2, SEMA3B,
SLC16A6, TPPP3, PFKFB3, SERPINA5, LYST, KIF5B, HDGF, SLIT2, CKB, ZEB2, PLPP2, CD70, ASAP2, FZD2, AXL, GALNT1, MEIS2, LGR4, SPOCK1, NAV2, PDGFRL

Gene list: Otilonium
